# CPC006 A673 6H-bml-259-80.0

Organism: Homo sapiens
Source: Enrichr library LINCS L1000 Chem Pert
Set type: genes differentially expressed after treatment with a drug or compound
Resource: https://clue.io/

Up-regulated or higher (73):
- CEP85 (centrosomal protein 85)
- CMTM6 (CKLF like MARVEL transmembrane domain containing 6)
- ZNHIT1 (zinc finger HIT-type containing 1)
- ATP2B3 (ATPase plasma membrane Ca2+ transporting 3)
- PCLAF (PCNA clamp associated factor)
- ZZEF1 (zinc finger ZZ-type and EF-hand domain containing 1)
- RAB3GAP2 (RAB3 GTPase activating non-catalytic protein subunit 2)
- ZNF839 (zinc finger protein 839)
- EIF6 (eukaryotic translation initiation factor 6)
- PPWD1 (peptidylprolyl isomerase domain and WD repeat containing 1)
- ZRSR2 (zinc finger CCCH-type, RNA binding motif and serine/arginine rich 2)
- CDH2 (cadherin 2)
- CLU (clusterin)
- BTBD7 (BTB domain containing 7)
- GYS1 (glycogen synthase 1)
- ALPG (alkaline phosphatase, germ cell)
- CFAP68 (cilia and flagella associated protein 68)
- DDR2 (discoidin domain receptor tyrosine kinase 2)
- IL16 (interleukin 16)
- IGFBP1 (insulin like growth factor binding protein 1)
- HNRNPH2 (heterogeneous nuclear ribonucleoprotein H2)
- ASB4 (ankyrin repeat and SOCS box containing 4)
- ASPH (aspartate beta-hydroxylase)
- ACSL5 (acyl-CoA synthetase long chain family member 5)
- RARB (retinoic acid receptor beta)
- CLCN6 (Cl-/H+ antiporter 6)
- CCNB1 (cyclin B1)
- MIA2 (MIA SH3 domain ER export factor 2)
- CORO1A (coronin 1A)
- ZPBP (zona pellucida binding protein)
- AGAP2 (ArfGAP with GTPase domain, ankyrin repeat and PH domain 2)
- ACAA2 (acetyl-CoA acyltransferase 2)
- NPAT (nuclear protein, coactivator of histone transcription)
- LMX1B (LIM homeobox transcription factor 1 beta)
- ZNF84 (zinc finger protein 84)
- ALDH6A1 (aldehyde dehydrogenase 6 family member A1)
- C11orf58 (chromosome 11 open reading frame 58)
- CAPG (capping actin protein, gelsolin like)
- CRB1 (crumbs cell polarity complex component 1)
- AKR1B1 (aldo-keto reductase family 1 member B)
- CDK16 (cyclin dependent kinase 16)
- SMIM7 (small integral membrane protein 7)
- OGDH (oxoglutarate dehydrogenase)
- ENDOU (endonuclease, poly(U) specific)
- BLOC1S1 (biogenesis of lysosomal organelles complex 1 subunit 1)
- MTCL1 (microtubule crosslinking factor 1)
- RAB11FIP2 (RAB11 family interacting protein 2)
- ANAPC5 (anaphase promoting complex subunit 5)
- POLR1HASP (POLR1H antisense, pseudogene)
- CYP51A1 (cytochrome P450 family 51 subfamily A member 1)
- EIF1AX (eukaryotic translation initiation factor 1A X-linked)
- CEP68 (centrosomal protein 68)
- ACO2 (aconitase 2)
- ZZZ3 (zinc finger ZZ-type containing 3)
- MTMR1 (myotubularin related protein 1)
- CCND3 (cyclin D3)
- KAT6A (lysine acetyltransferase 6A)
- ZNF93 (zinc finger protein 93)
- MAP1LC3B (microtubule associated protein 1 light chain 3 beta)
- ZKSCAN4 (zinc finger with KRAB and SCAN domains 4)
- ENSA (endosulfine alpha)
- CALM1 (calmodulin 1)
- EFNB2 (ephrin B2)
- DMWD (DM1 locus, WD repeat containing)
- ZP2 (zona pellucida glycoprotein 2)
- ZNRF4 (zinc and ring finger 4)
- MAPRE3 (microtubule associated protein RP/EB family member 3)
- CALHM2 (calcium homeostasis modulator family member 2)
- CD6 (CD6 molecule)
- ITCH (itchy E3 ubiquitin protein ligase)
- BAG3 (BAG cochaperone 3)
- CCDC15 (coiled-coil domain containing 15)
- PSMD10 (proteasome 26S subunit, non-ATPase 10)

Down-regulated or lower (96):
- ABCC5 (ATP binding cassette subfamily C member 5)
- ABCD3 (ATP binding cassette subfamily D member 3)
- ABR (ABR activator of RhoGEF and GTPase)
- ADAM22 (ADAM metallopeptidase domain 22)
- ADRB3 (adrenoceptor beta 3)
- AGK (acylglycerol kinase)
- AHNAK (AHNAK nucleoprotein)
- ANK1 (ankyrin 1)
- AP3S2 (adaptor related protein complex 3 subunit sigma 2)
- APMAP (adipocyte plasma membrane associated protein)
- AQP7 (aquaporin 7)
- ARL2BP (ARF like GTPase 2 binding protein)
- ARRB2 (arrestin beta 2)
- ASB1 (ankyrin repeat and SOCS box containing 1)
- ATF7IP (activating transcription factor 7 interacting protein)
- ATP2C1 (ATPase secretory pathway Ca2+ transporting 1)
- ATP8B4 (ATPase phospholipid transporting 8B4 (putative))
- AURKA (aurora kinase A)
- BIRC3 (baculoviral IAP repeat containing 3)
- BTD (biotinidase)
- CALU (calumenin)
- CAT (catalase)
- CCKAR (cholecystokinin A receptor)
- CCNC (cyclin C)
- CCT8 (chaperonin containing TCP1 subunit 8)
- CD7 (CD7 molecule)
- CDC14A (cell division cycle 14A)
- CDC14B (cell division cycle 14B)
- CDC42EP4 (CDC42 effector protein 4)
- CHP2 (calcineurin like EF-hand protein 2)
- CILP (cartilage intermediate layer protein)
- COCH (cochlin)
- COL4A3 (collagen type IV alpha 3 chain)
- COL5A1 (collagen type V alpha 1 chain)
- COMMD8 (COMM domain containing 8)
- CPNE6 (copine 6)
- CRBN (cereblon)
- CREB1 (cAMP responsive element binding protein 1)
- CSN3 (casein kappa)
- CUL9 (cullin 9)
- DCUN1D4 (defective in cullin neddylation 1 domain containing 4)
- DNAJC6 (DnaJ heat shock protein family (Hsp40) member C6)
- DUSP1 (dual specificity phosphatase 1)
- EDNRB (endothelin receptor type B)
- EIF5 (eukaryotic translation initiation factor 5)
- ENPP1 (ectonucleotide pyrophosphatase/phosphodiesterase 1)
- EVL (Enah/Vasp-like)
- FFAR2 (free fatty acid receptor 2)
- FLJ42627 (uncharacterized LOC645644)
- FOXG1 (forkhead box G1)
- GJB3 (gap junction protein beta 3)
- GJB5 (gap junction protein beta 5)
- GRAMD1C (GRAM domain containing 1C)
- GRK4 (G protein-coupled receptor kinase 4)
- GUCY1B1 (guanylate cyclase 1 soluble subunit beta 1)
- HCG4 (HLA complex group 4)
- HGF (hepatocyte growth factor)
- HLA-DRA (major histocompatibility complex, class II, DR alpha)
- HSPH1 (heat shock protein family H (Hsp110) member 1)
- HTR3A (5-hydroxytryptamine receptor 3A)
- ICAM3 (intercellular adhesion molecule 3)
- IGHM (immunoglobulin heavy constant mu)
- IL13RA1 (interleukin 13 receptor subunit alpha 1)
- LMO4 (LIM domain only 4)
- MELK (maternal embryonic leucine zipper kinase)
- MRM1 (mitochondrial rRNA methyltransferase 1)
- MSX1 (msh homeobox 1)
- NOX4 (NADPH oxidase 4)
- NRIP1 (nuclear receptor interacting protein 1)
- NRIP3 (nuclear receptor interacting protein 3)
- OXCT1 (3-oxoacid CoA-transferase 1)
- PLXNA1 (plexin A1)
- PPIB (peptidylprolyl isomerase B)
- PPID (peptidylprolyl isomerase D)
- PRDX3 (peroxiredoxin 3)
- PRUNE1 (prune exopolyphosphatase 1)
- PSME2 (proteasome activator subunit 2)
- PTPN13 (protein tyrosine phosphatase non-receptor type 13)
- RBKS (ribokinase)
- RFX1 (regulatory factor X1)
- RPAIN (RPA interacting protein)
- RPL18 (ribosomal protein L18)
- RPN1 (ribophorin I)
- SFN (stratifin)
- SIKE1 (suppressor of IKBKE 1)
- SLC3A2 (solute carrier family 3 member 2)
- SMYD3 (SET and MYND domain containing 3)
- SNHG20 (small nucleolar RNA host gene 20)
- STAT5B (signal transducer and activator of transcription 5B)
- STK38 (serine/threonine kinase 38)
- STX1A (syntaxin 1A)
- TERF2IP (TERF2 interacting protein)
- TMEM230 (transmembrane protein 230)
- TRAPPC3 (trafficking protein particle complex subunit 3)
- XK (X-linked Kx blood group antigen, Kell and VPS13A binding protein)
- ZNF586 (zinc finger protein 586)
